Gene set: H2AC11
Species: Homo sapiens
Database: Harmonizome dataset CM4AI KOLF21J CRISPRi Gene Perturbation Atlas
Description: H2A clustered histone 11 (NCBI Entrez Gene Database, 8969)
Set type: gene perturbation
Association: gene-gene perturbation associations by differential expression of gene A following perturbation of gene B
Measurement: gene expression by RNA-seq

Increased expression (274):
PAG1, P2RY2, SLC39A5, IL19, PTGFR, EPGN, LRRC72, KLK5, GALNT9, UNC93A, GPR21, GFAP, PCDHA3, ZBTB16, NXPE1, DQX1, BTNL2, CPSF4L, CXCL11, CDKN2A, PCDHGA7, TG, DLL4, FAM240C, WNT8B,
LOC124906010, ALDH1A1, CATSPERQ, SLC10A4, SLC36A3, CRACDL, CFAP65, SCNN1B, LRFN2, PRELP, NANOS2, GRP, CRYAA, OR52A5, CYP2E1, SPAM1, CHRNB3, TAS2R5, NDRG1, HLF, NKAPL, IYD, SLC6A3, ARSF, MAP3K7CL,
GLUD2, PRSS41, LGI1, RGL4, GSG1, ZNF556, TCP11, ITIH2, RGPD4, CD69, KHDC3L, STRA8, MUC20, NEU4, TNNI2, GALR2, TM4SF1, LRRC10B, UMOD, PDZD9, CSMD3, MYO10, ASB12, KCNE4, LOC128125816,
VSIR, TMOD4, MT3, AVPR1A, CMA1, RIPK4, GPR33, TRPC7, HTRA4, OR2T8, LORICRIN, ODAPH, SPMIP10, WASH8P, IRF2-DT, REELD1, SYSRN, H3C13, H4C12, SERTM2, GLYATL1B, IHO1, FOXN4, PDF, SLC2A2,
LRIT3, CATSPER1, LIX1, GAST, MAG, PTGDR2, REG4, IZUMO4, LOC390937, SPDYE6, OVOL3, NHLRC4, SLC2A7, SMPX, VSIG8, TBX10, GATA1, LRRN4CL, DLK2, DDTL, LEPROTL1, TLR4, FPR2, CARNS1, AQP7,
GLOD5, SMIM23, LCN1, WFDC8, SPATA4, APOC2, IL36R, MAB21L2, MAB21L1, BAHCC1, CST1, DYDC1, MAEL, TAS2R50, FZD1, KIF4B, PMP2, NTN5, TRMT2A, ZNF366, NACA2, SMAD5, KCNA6, FOXE3, MCCD1,
KCNN4, DLX5, NR5A1, GPR61, PGR, MYADML2, TSPAN19, RSPH9, C22orf31, BTG4, LRRC26, MZB1, SPHKAP, MORN5, DNTT, ISL1, IL1B, ANKS4B, EGR2, TEX12, FSHR, CHRNA6, FGR, ITGB3, PIP,
CHST3, HHIPL2, GPRC5D, CLCA2, RBP4, KRTAP13-4, TRPM8, EPN3, TSKS, ANKRD30B, OR6B3, KCNH3, NRGN, GPD1, ARGFX, IFNE, VPS37B, SLC38A11, ANGPTL5, MLC1, FAM9B, FGF10, RNF224, HIC1, OR5A1,
RNF222, TPRX1, PATE3, AURKC, KPTN, SYNPR, CRIP1, FAM229A, SLC26A6, WNT2B, SMIM10L2A, DGKH, CFAP251, MRS2, GTF2A1, ELAPOR2, FABP3, CD164L2, RORC, RSPH1, BTN3A2, ANKRD30BL, RUSC2, CNTN4, CTSV,
SPINK1, ZNF561, OVCH2, SANBR, DNAH1, RAMP3, IGFL2, TAB1, RPS6KA5, KCTD17, RB1, RANBP9, WDR62, RPAP1, ATM, DDR1, PIP5K1A, ZNF696, KLHL27, PBXIP1, SURF2, AK1, SPSB3, IFNGR2, RPS6KA3,
IMPA2, MPDU1, STAU1, ACLY, ARSA, ARHGAP24, DIXDC1, TMEM175, LOXL2, LSS, UBE2C, CDRT4, ZKSCAN1, P2RX4, TMBIM4, EIF4E3, MARCHF9, BIRC2, ZNF296, SCD, PLP1, ADAMTS1, PORCN, GRAMD1A

Decreased expression (127):
- ALKAL1 (ALK and LTK ligand 1)
- ADAMTSL2 (ADAMTS like 2)
- TNFRSF11B (TNF receptor superfamily member 11b)
- SERTM1 (serine rich and transmembrane domain containing 1)
- NLRC4 (NLR family CARD domain containing 4)
- MAFB (MAF bZIP transcription factor B)
- CASR (calcium sensing receptor)
- TXLNB (taxilin beta)
- SLC22A4 (solute carrier family 22 member 4)
- MID2 (midline 2)
- SLC1A1 (solute carrier family 1 member 1)
- PSMB5 (proteasome 20S subunit beta 5)
- BMAL1 (basic helix-loop-helix ARNT like 1)
- DYNAP (dynactin associated protein)
- TGM2 (transglutaminase 2)
- DAO (D-amino acid oxidase)
- RPL37 (ribosomal protein L37)
- LEP (leptin)
- PCDHGA12 (protocadherin gamma subfamily A, 12)
- PCDHGA11 (protocadherin gamma subfamily A, 11)
- KCNAB3 (potassium voltage-gated channel subfamily A regulatory beta subunit 3)
- RDH10 (retinol dehydrogenase 10)
- CCDC13 (coiled-coil domain containing 13)
- ELFN2 (extracellular leucine rich repeat and fibronectin type III domain containing 2)
- PNPLA1 (patatin like domain 1, omega-hydroxyceramide transacylase)
- FAM167B (family with sequence similarity 167 member B)
- PIRT (phosphoinositide interacting regulator of transient receptor potential channels)
- UPB1 (beta-ureidopropionase 1)
- NPSR1 (neuropeptide S receptor 1)
- PDE6C (phosphodiesterase 6C)
- ASIC4 (acid sensing ion channel subunit family member 4)
- LHCGR (luteinizing hormone/choriogonadotropin receptor)
- ZNF597 (zinc finger protein 597)
- PTGER2 (prostaglandin E receptor 2)
- ZC3H7B (zinc finger CCCH-type containing 7B)
- SLC39A4 (solute carrier family 39 member 4)
- SMIM43 (small integral membrane protein 43)
- NIPAL3 (NIPA like domain containing 3)
- C2orf66 (chromosome 2 open reading frame 66)
- IRGM (immunity related GTPase M)
- NLRC3 (NLR family CARD domain containing 3)
- S100Z (S100 calcium binding protein Z)
- PRSS54 (serine protease 54)
- RTL5 (retrotransposon Gag like 5)
- HLA-DOB (major histocompatibility complex, class II, DO beta)
- CD200R1 (CD200 receptor 1)
- CTSS (cathepsin S)
- LYPD5 (LY6/PLAUR domain containing 5)
- CYP4Z1 (cytochrome P450 family 4 subfamily Z member 1)
- KCNJ12 (potassium inwardly rectifying channel subfamily J member 12)
- RTBDN (retbindin)
- TIGD3 (tigger transposable element derived 3)
- SLC25A5 (solute carrier family 25 member 5)
- LAT (linker for activation of T cells)
- GMFG (glia maturation factor gamma)
- ULBP3 (UL16 binding protein 3)
- PRKCB (protein kinase C beta)
- IMPA1 (inositol monophosphatase 1)
- COA8 (cytochrome c oxidase assembly factor 8)
- PPM1K (protein phosphatase, Mg2+/Mn2+ dependent 1K)
- DCUN1D2 (defective in cullin neddylation 1 domain containing 2)
- EPHX4 (epoxide hydrolase 4)
- RWDD4 (RWD domain containing 4)
- ITM2C (integral membrane protein 2C)
- LIN7B (lin-7 cell polarity scaffold B)
- ANKRD7 (ankyrin repeat domain 7)
- RSKR (ribosomal protein S6 kinase related)
- C5 (complement C5)
- SEC11C (SEC11 homolog C, signal peptidase complex subunit)
- FBXO48 (F-box protein 48)
- SCN11A (sodium voltage-gated channel alpha subunit 11)
- PAAF1 (proteasomal ATPase associated factor 1)
- RAD21 (RAD21 cohesin complex component)
- NIPAL1 (NIPA like domain containing 1)
- ZNF813 (zinc finger protein 813)
- SCAP (SREBF chaperone)
- WDR11 (WD repeat domain 11)
- GALK2 (galactokinase 2)
- SPATA17 (spermatogenesis associated 17)
- EXTL3 (exostosin like glycosyltransferase 3)
- CEP170B (centrosomal protein 170B)
- ZNF207 (zinc finger protein 207)
- CAMK2G (calcium/calmodulin dependent protein kinase II gamma)
- IL7 (interleukin 7)
- ADAMTS2 (ADAM metallopeptidase with thrombospondin type 1 motif 2)
- FABP6 (fatty acid binding protein 6)
- AVEN (apoptosis and caspase activation inhibitor)
- FOXO4 (forkhead box O4)
- HJV (hemojuvelin BMP co-receptor)
- RAMP1 (receptor activity modifying protein 1)
- PPP4R4 (protein phosphatase 4 regulatory subunit 4)
- OGG1 (8-oxoguanine DNA glycosylase)
- SLC44A1 (solute carrier family 44 member 1)
- FAM86B1 (family with sequence similarity 86 member B1 (gene/pseudogene))
- KMT2A (lysine methyltransferase 2A)
- KIAA0319 (KIAA0319)
- SORT1 (sortilin 1)
- COA4 (cytochrome c oxidase assembly factor 4 homolog)
- FHL1 (four and a half LIM domains 1)
- CDS2 (CDP-diacylglycerol synthase 2)
- TOP6BL (TOP6B like initiator of meiotic double strand breaks)
- CDC25B (cell division cycle 25B)
- POLQ (DNA polymerase theta)
- POLR2B (RNA polymerase II subunit B)
- COL8A1 (collagen type VIII alpha 1 chain)
- C2CD2L (C2CD2 like)
- FLT3LG (fms related receptor tyrosine kinase 3 ligand)
- PON3 (paraoxonase 3)
- PABPC1L2B (poly(A) binding protein cytoplasmic 1 like 2B)
- RAC2 (Rac family small GTPase 2)
- TFB2M (transcription factor B2, mitochondrial)
- FTCDNL1 (formiminotransferase cyclodeaminase N-terminal like)
- EZR (ezrin)
- MN1 (MN1 proto-oncogene, transcriptional regulator)
- CCNL1 (cyclin L1)
- TRAPPC13 (trafficking protein particle complex subunit 13)
- OTULINL (OTU deubiquitinase with linear linkage specificity like)
- SLC24A1 (solute carrier family 24 member 1)
- TPRG1L (tumor protein p63 regulated 1 like)
- VCPKMT (valosin containing protein lysine methyltransferase)
- ZCCHC24 (zinc finger CCHC-type containing 24)
- PPP1R16B (protein phosphatase 1 regulatory subunit 16B)
- H2AC11 (H2A clustered histone 11)
- SLFN13 (schlafen family member 13)
- TMEM200C (transmembrane protein 200C)
- BRD10 (bromodomain containing 10)
- BDNF (brain derived neurotrophic factor)
